# GATA4 (DataSet_03_104)

Organism: Homo sapiens
Source: KnockTF
Method: differential expression after knockdown or knockout of a transcription factor or cofactor; direction is not given

Most changed genes, in the source's order (500):
HNRNPH3, IGFBP1, COPG1, LEPROTL1, DNAH2, NCAPG2, SLIT3, FN1, RHOU, ACVR1, TNFRSF12A, POLE3, HNRNPL, RHOB, WNT5A, CALU, PTMA, RBBP7, GATA4, GMCL1, CHM, EPDR1, PCMTD2, ANKRD13C, SAG,
DCUN1D4, SULT2A1, PRKAR1A, LTA4H, BGN, COL4A2, TMEM51, KARS1, ZNF488, ATP10B, CFI, MTCP1, ECI2, CCNDBP1, FOXD1, GPAT3, IPO4, BFSP1, CHSY1, F2, PEG3, ISM1, ZNF148, RAB32, CYP4X1,
LIPG, COIL, ERP27, CHUK, RABGGTB, S1PR3, SYT13, WDR37, REEP1, UROS, DOCK8, BASP1, CAMLG, PLXNC1, DONSON, SNRPD3, HMGCS2, LCOR, RC3H2, NCAPD2, MTMR12, WEE1, TGFBRAP1, STAMBPL1, TMED5,
CD2AP, SPATA17, SNORA67, RBPMS2, MPC1, ODAM, GOLIM4, PRSS8, SNORA12, CTHRC1, CIAO1, LMNB1, PURB, SCARNA18, GRWD1, ZFP36L1, BHMT, RNF103, E2F2, LOC641746, HSD17B2, MERTK, SOX18, SGK1, SPON2,
SOWAHC, CREB3L3, PON2, SRPRA, PLA2G2A, DAZAP2, EP300, SLC2A1, TUBB2A, CELP, CCDC86, SLC35G1, CDS1, OAT, GSTA1, PPP3R1, CTDSP2, ALYREF, NSRP1, SNORA63, IRF8, PLCG2, GUCA2A, MYB, ADM2,
RYBP, SYT2, DUSP9, ISM2, HOOK1, HES4, CNOT6, ANXA6, PPTC7, SCARNA22, PPP1R16A, NUPR1, DANCR, TFRC, IPO11, NAT8B, LOC440563, TSC22D2, IL17D, ALB, PAFAH1B1, TRAK2, PLK4, TBC1D2B, AGO1,
CDK2AP2, INPP5D, BRPF1, SLC1A5, ZNF410, NLRP2, TSPAN9, SUCLG1, CTXN1, TOB1, PCYOX1, RPS4Y2, ATP6AP1, RRM2, MSX2, ANKRD1, STT3A, CD164, PIEZO2, GUCY2C, PRODH2, OSR1, SLC3A1, ANXA2P1, ISL1,
PCSK5, HSPA12B, PDS5A, MTTP, FOXO1, CLDN3, NTF3, LAMA5, TAF15, RBP2, ADD3, F3, LOC347376, SUV39H1, DTD1, CRIM1, DPY19L1, HOXA13, TBC1D23, SRPRB, FAM162A, H4C14, LBX2, WNT8A, TEF,
RIN2, VTI1A, UBD, CRABP2, BMP2, MEX3C, MCM2, RPS6KB1, PTGR1, DMXL1, IRF9, PBK, SYTL2, PHF10, NTN4, FAM107B, PIP4K2A, LCN15, FLJ43681, PTPRG, CALM3, FGF2, MFNG, TRPM6, KIF5B,
ZNF548, WDR19, SLC6A4, SURF4, DYRK4, TDG, CERS6, ISG20L2, DECR1, MAPKAPK3, LASP1, STX3, TCF7L2, RPRD1B, SCAMP3, CHURC1, CPS1, GPR35, ETF1, AHNAK, ACTR3, CCT4, SLC6A12, ECHDC1, H4C3,
TM4SF4, SRPX, ARL2, SCARB2, ADI1, EXOSC8, HPD, SH3RF2, FJX1, BIVM, YBX2, IDH3A, AGT, CCDC92, HSPA4, PFKFB3, VIL1, MGST2, SLC1A2, EAPP, GTF2H2, COL1A2, PFKP, EIF4G3, TRA2A,
IFT20, PIAS1, TRIM71, SPTLC3, ODZ3, PLSCR3, AP1S3, PEA15, KPNA4, WSB2, GAS2L3, HNRNPH1, IFNAR1, NEK6, CCDC47, LRRC41, GSTA2, UTP23, NAGA, DSTYK, ABHD15, MAD2L1, SDSL, CPN2, ERMP1,
SALL4, TEX2, HOXC13, GLTP, PROM1, BMPR2, YIF1A, MR1, FAH, RBCK1, RILPL2, MRPL9, AKTIP, UCK2, TRIM31, WDR43, CTCF, SGPP1, SLC52A2, HKDC1, MLYCD, LOC100129550, HNRNPA3, DNAJC22, DENND3,
LOXL4, MIER3, SHISA5, POLA1, RP2, SLC1A1, FLNC, TNIK, GPBP1L1, FBXO33, ANP32A, CHMP4B, DUSP3, SPATS2, ZNF286A, GCLC, LPXN, SOS1, TMEM125, MKLN1, TUBE1, OAZ2, GPKOW, TANC1, TNFAIP1,
ZNF319, PSMD11, RAB13, MYH11, MAN2A1, FKBP4, SPPL2A, APOC3, UBE2O, ANLN, F12, HYOU1, FLJ35390, NSMF, THBS3, USP12, TYW3, PMM1, KNG1, USP7, C4BPB, PTPN1, NKD2, MSLN, TMT1A,
LGALS3BP, LOC388588, AKT1, MRPS34, TESK1, COMMD2, SEH1L, LAX1, IFFO2, TAF5, C5, SNORA62, PTDSS1, UCA1, RBMY3AP, HSD17B4, POLR2B, TMTC3, RPL7L1, FEN1, TFPI, ASNS, HAS3, GNL3L, NRBP2,
RBM7, DRAM1, SEC24A, DPP3, TMEM14B, ECI1, COL14A1, UTRN, CTNNB1, NIPAL1, SNAPIN, MANBA, ATAD2, DBNDD1, METTL16, HSDL1, ACKR3, URM1, ALDH4A1, EBNA1BP2, MIR199B, KIAA1958, SMS, LBH, FAM91A1,
PERP, FSTL1, ZFPM1, ABCC6P1, PPIB, RBP7, CANX, DDX49, DDX23, MTMR6, GPR83, SFXN1, RAVER1, ZFP90, AARS1, PLEKHA1, CPOX, TMX4, RAPGEF5, ZBTB45, CPPED1, ENPP2, GTSF1, SCAF4, GNAI2,
TRIT1, COQ8B, CDC42EP2, FBN2, GLS, RAD51AP1, USP37, AGXT, RGPD2, STK4, PRTFDC1, KIF2A, PHPT1, APH1A, DYNC1LI2, GGA2, AMACR, ITPA, ZNRF3, ANXA4, NLRP7, HOXC9, OLR1, PRAP1, TUBB3,
CERT1, ANKRD37, TJP2, QDPR, MYPOP, CDH17, AQP11, SPRYD3, ABCG2, STK36, SMYD5, RB1, SUMO1, OXSR1, FZD4, FAM153B, CARS2, TWF1, PTN, GGH, NTAQ1, TP53INP2, ZBED4, CPN1, DPYSL2
